Gene list: LAMB2
Species: Homo sapiens
Database: Harmonizome dataset CM4AI KOLF21J CRISPRi Gene Perturbation Atlas
Description: laminin, beta 2 (laminin S). Laminins, a family of extracellular matrix glycoproteins, are the major noncollagenous constituent of basement membranes. They have been implicated in a wide variety of biological processes including cell adhesion, differentiation, migration, signaling, neurite outgrowth and metastasis. Laminins, composed of 3 non identical chains: laminin alpha, beta and gamma (formerly A, B1, and B2, respectively), form a cruciform structure consisting of 3 short arms, each formed by a different chain, and a long arm composed of all 3 chains. Each laminin chain is a multidomain protein encoded by a distinct gene. Several isoforms of each chain have been described. Different alpha, beta and gamma chain isomers combine to give rise to different heterotrimeric laminin isoforms which are designated by Arabic numerals in the order of their discovery, i.e. alpha1beta1gamma1 heterotrimer is laminin 1. The biological functions of the different chains and trimer molecules are largely unknown, but some of the chains have been shown to differ with respect to their tissue distribution, presumably reflecting diverse functions in vivo. This gene encodes the beta chain isoform laminin, beta 2. The beta 2 chain contains the 7 structural domains typical of beta chains of laminin, including the short alpha region. However, unlike beta 1 chain, beta 2 has a more restricted tissue distribution. It is enriched in the basement membrane of muscles at the neuromuscular junctions, kidney glomerulus and vascular smooth muscle. Transgenic mice in which the beta 2 chain gene was inactivated by homologous recombination, showed defects in the maturation of neuromuscular junctions and impairment of glomerular filtration. Alternative splicing involving a non consensus 5' splice site (gc) in the 5' UTR of this gene has been reported. It was suggested that inefficient splicing of this first intron, which does not change the protein sequence, results in a greater abundance of the unspliced form of the transcript than the spliced form. The full-length nature of the spliced transcript is not known. [provided by RefSeq, Aug 2011] (NCBI Entrez Gene Database, 3913)
Set type: gene perturbation
Association: gene-gene perturbation associations by differential expression of gene A following perturbation of gene B
Measurement: gene expression by RNA-seq

Increased expression (228):
PDE6C SLC25A41 OR2J2 KCNJ1 SLC22A13 OLIG2 OLFM4 TUBB1 SLC30A2 ADH1B SLC25A47 PDZD9 FGF23 PARP3 KNG1 IL22RA1 CYP2E1 ADRB2 GLUD2 PRSS41 PGBDF GPR21 GFI1 STK31 NMUR2
GPAT2 CCDC83 PCDHGA12 NPR3 DSPP FCGR3A CD34 ADH4 LBX2 TRPV6 CYP4F12 NOTUM NLRP10 MS4A18 KHDC3L OC90 S100A1 SPINK14 NLRP12 LOC107986837 GPR35 LDB3 RCVRN SPRR2A NEURL3
TEDDM1 PAPOLB SAG SDR16C5 MCHR2 UNC93A SCPPPQ1 CIMIP4 OR2I1 C17orf113 H3C13 PLPP2 SPATS1 APH1A GBP6 SYT15 LTF TPTE PCDHB11 SECTM1 OR5H6 CD300LG P2RY6 NTRK2 FOXL1
CFHR4 MIA UBL4B DLK2 PRG4 HAL MTMR11 C7orf57 BARX2 SBSN CCR4 SPDYC TPBGL CEACAM20 UGT2B17 CNTF HAMP ARHGAP20 P2RX6 CWH43 MYF6 CHRNA6 LRRC15 SAMD7 CABP5
DYNLRB2 PMP2 C8G CCL15 ALOXE3 OR52K1 ADAM8 TDRD15 DCLK3 KRT222 C11orf16 CTAGE1 CXCR2 RESP18 COX6A2 CCDC27 C11orf91 EFCAB9 CLDN34 SMIM22 GP2 APOL6 CNGB1 PTCRA DRC1
BHLHA15 LRRC24 TEX35 CYP3A43 IFNE ANXA1 HEPACAM MILR1 LY6G6C ANGPTL3 FAIM2 IGIP MYLK2 PLA2G4E LGALS12 HSF4 DMTN LY6G6D SLC25A34 TMIGD3 EFCAB12 ARMCX3 MLC1 AQP1 PHGR1
MBOAT4 EFNA4 TMEM88 CHD5 ACTG2 TADA1 ISM1 TYSND1 SPSB3 UNC5C ISCU IGFL4 EIF2B5 INF2 MBTPS2 LDLR WDR41 ZBTB9 TRPV4 HK1 CHTOP TNIP1 FANCC SLC50A1 ARMC12
NOP2 BRAP MEAF6 DEPDC1B TMPPE DDX27 AKR1C1 MPPED1 PENK GSG1 H4C12 SCRG1 RAD9B H4C1 PEG10 ATP12A BSG ASB1 CELSR1 KANK3 LMF1 RILPL2 CTSK RARS1 GNMT
ZNF692 RAD51 AP1S1 KLHL14 SLC19A1 SLC67A1 NDUFAB1 PMVK ITGA9 TMEM126B IRF9 GABRA1 PRIMPOL FBXO22 PSMA7 PDE12 ACOT7 PSMA6 PHLDA3 ITGB3BP TMEM14B IRF6 PHF19 HERC3 WFS1
ABRAXAS2 PSMB9 MPDZ

Decreased expression (116):
SYNPO, POU3F4, YEATS2, GOLGA6L7, MRPL37, GPR87, PI15, GRM6, LAT, GID4, ST6GALNAC3, OPRK1, CDC20B, NRSN1, KCNJ2, CMTM2, PDE7B, PRSS55, TNC, CALML6, SERF1A, OR14A16, PRSS36, LGR5, KCNK15,
C6orf163, AKAP14, CISH, ANKRD53, SLC6A12, ENTPD8, POU2AF1, LY6H, AKNAD1, ARHGAP15, EFCAB3, WDR87, VIT, GAPDHS, PRRT4, CBFA2T3, NAXE, PLLP, WTAP, FAM24B, ITPRID1, H4C2, MAPK7, IL6ST, FOXH1,
TMA16, EPHX2, PRC1, BANK1, BCHE, ZNF713, PTGES2, ICAM4, ALG9, NUTM2E, GALE, BCKDHA, GRM8, ACTR1B, SASS6, TTC12, PGAM2, SLC52A2, CRYBB1, ZSCAN18, DOCK3, MKS1, LRRIQ3, NT5E, HSPA12B,
ZFP82, SCML2, DAPK3, RFX1, TNFRSF18, PIGG, DENND11, SETD6, PALM, MYH11, SOCS7, TMEM165, CMKLR2, HSH2D, TM9SF4, UBTD2, SCUBE2, JUNB, CNDP1, XPO4, MBP, TAF8, PCDHA4, JAKMIP2, SLC44A1,
MARVELD3, GOT2, ANP32A, RWDD4, NTPCR, IGFLR1, CASP8AP2, PIP4K2A, MCM8, NAPB, NIPSNAP3B, PIH1D2, GABRG1, DNAI2, LAMB2, C20orf96
